# Spermatogenesis GSE42004 1

Organism: Mus musculus
Source: Enrichr library RNAseq Automatic GEO Signatures Mouse
Set type: genes differentially expressed between conditions of a GEO RNA-seq study

Up-regulated or higher (249):
1700010B08Rik 1700010N08Rik 4933405L10Rik Acin1 Actl7b AI837181 Ak8 Akap12 Akr1e1 Angel1 Ankrd27 Hap1 Apoo Arid3b Art5 Atg12 Atxn2l Aurka Bag3 Bak1 BC027072 BC048507 Bckdha Bms1 Brd2
Brms1 Camk1d Camk1g Cand1 Ccdc134 Cdc20 Cdc27 Cfap161 Cfap184 Cfap210 Cherp Ciao3 Ciapin1 Cimip1 Cnot4 Col2a1 Cracd Crtam Csnk1g2 Cstf1 Ctr9 Cul9 Dcaf15 Ddx24 Dedd
Dhx58 Dnaaf1 Dnaaf3 Dnai2 Dot1l Drc4 Drc5 Dsg1a Dyrk1b Dyrk3 Eapp Efcab6 Eif3e Eif3k Epsti1 Ercc3 Espl1 Fam98c Fbxl9 Fmnl1 Fzr1 Gbf1 Ggn Ggnbp2 Git1
Gm10230 Gm10375 Gm10644 Gm14270 Gm14681 Gm16387 Gm21122 Gm28453 Gm3115 Gm3573 Gm5884 Gm6194 Gm6421 Gm6744 Gmps Gsdmcl1 Gykl1 H2al1e Hecw1 Hk1 Hnf1b Hnrnpu Hoxd8 Hspa12a Hspbp1
Ighmbp2 Ing1 Inpp5d Inpp5j Ip6k1 Iqub Jakmip2 Jmjd7 Josd1 Kcnc2 Kctd19 Kif19a Klc4 Klhl25 Kpna4 Kpna6 Laptm4b Dld Lkaaear1 Lrch4 Lrrc34 Lrrc41 Lrsam1 Lrwd1 Bap1
Mapk8ip2 Med10 Med26 Med7 Miip Moap1 Morc2b Mov10l1 Mrgprb2 Myo18a Nav2 Ngly1 Nid2 Nkapl Arc Nr2c1 Nscme3l Nudcd1 Nup188 Nup35 Nusap1 Odad3 Osbp2 Oser1 Pacs1
Pak4 Palld Pcdha2 Pdgfa Pelp1 Per1 Pias4 Pik3r6 Pla2g6 Plec Plk1 Pnma1 Pold1 Polr1a Pom121 Pomt2 Pop4 Ppargc1a Ppfibp1 Ppil2 Ppp1r13l Ppp1r1c Ppp1r2-ps6 Ppp1r42 Pramel3d
Prkcsh Ptbp1 Rab4a Ranbp10 Rasgrp4 Rela Rmnd5b Rnf40 Rpa1 Rpap1 Rpl30 Rrp12 Ruvbl2 Saysd1 Sco2 Sec23ip Sec24b Sec31a Selenot Sertad2 Sf3b4 Sh3gl1 Rfc1 Slc1a2 Slc25a2
Slco3a1 Spaca4 Spag1 Spag7 Spag8 Specc1l Speer1a Speer1m Speer3 Sphkap Spout1 Stk36 Sugt1 Susd5 Tbcc Tcof1 Tekt2 Tekt4 Toe1 Toporsl Trappc12 Trim46 Usp19 Vars1 Vav1
Vps11 Wbp11 Wbp2 Wdr54 Wdr62 Xab2 Ybx1-ps2 Yju2b Zbtb42 Zc2hc1c Zc3h3 Zer1 Zfp110 Zfp385a Zfp438 Zfp541 Zfp646 Zfp944 Zmynd10 Zmynd11 Zmynd12 Zscan21 Zscan22 Zswim4

Down-regulated or lower (250):
1600014C10Rik, 1700006A11Rik, 2310022A10Rik, 2610524H06Rik, 4833439L19Rik, 4930465K10Rik, 4930578G10Rik, 4933406P04Rik, A330044P14RIK, Aak1, Abitram, Acer2, Adam22, Adarb2, Aen, Agl, Ago2, AI464131, Akr1a1, Anapc16, Ankar, Ankrd17, Anp32b, Ap2m1, Apoc2,
Apoc2l, Arhgap20, Armc2, Asb1, Asb18, AU019823, AU022252, Aym1, BC049730, Bcl2l13, Bcl7c, Bicd1, Birc2, Borcs7, Braf, Brca2, Cbl, Cbx5, Ccdc15, Ccdc186, Cdc6, Cdk18, Ceacam20, Cep20, Cfap97d2,
Champ1, Chp1, CN725425, Cr1l, CR974586.2, Cyp19a1, Ddx19b, Dixdc1, Dnajc3, Eif2ak2, Eif4ebp2, Erbin, Evi5, Exoc4, Exoc8, Extl1, Fam219b, Fam241b, Fastkd1, Ffar1, Fgd4, Fth1, Gan, Glg1, Glt8d2,
Gm10600, Gm10601, Gm12879, Gm12904, Gm13301, Gm13722, Gm14735, Gm15280, Gm16425, Gm17187, Gm18609, Gm19026, Gm20695, Gm21093, Gm2163, Gm2287, Gm2420, Gm34768, Gm3883, Gm43540, Gm43959, Gm45038, Gm4631, Gm5316, Gm5878,
Gm6548, Gm8473, Gm904, Gml, Gml2, Gna13, Golga2, Gpld1, Gpn3, Gpr68, Gzf1, Hacd1, Hacd3, Hddc3, Hells, Hexd, Hmmr, Hnrnpul2, Hormad2, Hycc2, Ifnar1, Ipmk, Irak4, Kat6a, Kcnk10,
Kcnq3, Kctd2, Kctd7, Kdm5d, Kdm7a, Kif1b, Kif24, Klhl11, Klhl24, Knl1, Lss, LTO1, Lyrm9, Malt1, Man2a2, Map3k20, Mbnl3, Mfap1a, Mief1, Mif, Miga1, Mki67, Mgat2, Morc1, Mrpl27,
Mtif2, Mxd3, Ncaph2, Ncoa4-ps, Ndnf, Nemp1, Nos1, Or51ab3, Oscar, Paqr8, Pcx, Pdpr, Pigq, Pik3cd, Pld1, Pnkd, Pogk, Ppfia1, Ppp2r5a, Prelid1, Ptchd3, Rab42, Rab43, Rangap1, Rasal2,
Resf1, Rnf141, RP23-179K7.3, RP23-63I1.7, RP24-370L8.12, RP24-370L8.7, Rpl10a-ps1, Scpep1, Sdhaf2, Sec62, Serpinb13, Siglecl2, Sirt2, Ska3, Skint8, Slc41a1, Slc43a2, Lat2, Smad5, Smcr8, Smyd5, Spata31e4, Spata31f1a, Spin1, Stambp,
Stambp-ps1, Stat5a, Stau1, Stox1, Strn, Sult6b1, Tacc1, Tbl2, Tdrd1, Tecpr2, Tex101, Tex261, Thoc7, Tiparp, Tktl2, Tlcd2, Tmed10, Tmem106c, Tmem72, Tnfrsf22, Trim14, Ttf1, Ube2l6, Unc119b, Urgcp,
Usp54, Vmn1r58, Wdfy3, Xrcc2, Zbtb20, Zbtb4, Zbtb9, Zdhhc3, Zfa-ps, Zfp113, Zfp280b, Zfp382, Zfp389, Zfp473, Zfp488, Zfp507, Zfp607b, Zfp644, Zfp729b, Zfp758, Zfp850, Zfx, Zmat3, Zmym5, Zyg11b

Study: GSE42004
